Organism: Mus musculus
Source: Enrichr library HDSigDB Mouse 2021
Set type: gene signatures collected for Huntington's disease research
Resource: https://www.hdinhd.org/

Genes (735):
Abat, Abca1, Abcc12, Abcc8, Abhd4, Abhd6, Acan, Acsf2, Acsl3, Acta2, Adam23, Adamts20, Adamts3, Adamtsl4, Adcyap1r1, Adgrb3, Adgrg1, Adora2b, Aebp2, Aff1, Agfg2, Agt, Aif1, Aif1l, Aifm3,
Ak3, Ak7, Akap6, Akr1b7, Alad, Ampd2, Ank1, Ank2, Ankmy2, Ankrd33b, Ankrd34a, Anln, Ano3, Antxr1, Ap1ar, Ap1s2, Ap2b1, Aplp2, Apod, Apoe, Aqp4, Arap1, Arap2, Arhgap20, Arhgap24,
Arhgap26, Arhgap31, Arhgap32, Arhgap6, Arhgdig, Arhgef19, Arhgef28, Arid5a, Arnt2, Arsb, Asap3, Asic1, Aspa, Aspg, Asph, Astn2, Atf4, Atg2b, Atp13a4, Atp2a2, Atp2b2, Atp6v1g2, Atp8b2, Atrnl1, Auts2,
B3gnt2, Bag5, Baiap2, Basp1, Bcas1, Bcl11a, Bdnf, Birc2, Blnk, Bmp2k, Btbd10, C1qb, C1qc, C1ql3, C1qtnf5, C3, C3ar1, C4b, Cacna1a, Cacna2d2, Cacnb2, Cacng7, Calb2, Calm1, Calm2,
Camk2b, Camta2, Cap2, Capn10, Carhsp1, Carns1, Casp3, Casq2, Castor1, Cbx6, Ccdc107, Ccdc28b, Ccdc3, Ccdc80, Ccnd1, Cd28, Cd38, Cd63, Cd68, Cd84, Cdh18, Cdh6, Cdk16, Cdk18, Cdk2ap1rt,
Cdon, Cds1, Cela1, Cep104, Cerk, Cerox1, Cers2, Chac1, Chn1, Chn2, Chrm2, Chrnb2, Chst3, Cldn11, Cldnd1, Clec16a, Clic4, Clstn2, Clstn3, Clu, Cmtm5, Cmya5, Cnih2, Cnnm1, Cnp,
Cnpy2, Cntn3, Cobll1, Coch, Col16a1, Col2a1, Col7a1, Coro1a, Coro2b, Cpm, Cpne6, Cpne8, Cpne9, Creg2, Csad, Csf1, Csf1r, Csf3r, Csgalnact1, Csrnp3, Cst3, Cthrc1, Ctss, Cttnbp2, Ctxn1,
Cx3cr1, Cyfip2, Cyp26b1, Cyp4x1, Cyth4, Cytl1, Dgcr2, Dgkg, Dipk1b, Dipk2a, Diras2, Dlg3, Dlgap4, Dmd, Dnah12, Dock10, Dock8, Dolpp1, Dpp3, Dpy19l1, Dpy19l3, Dpysl3, Dusp10, Dusp4, Dusp6,
Dym, Dyrk3, Ebna1bp2, Ece1, Ecel1, Ecm2, Edil3, Ednrb, Efhd1, Efna3, Efnb3, Ehd3, Eif4ebp2, Eif4g1, Elavl2, Elovl1, Emilin2, Emp2, Endod1, Eno2, Enpp4, Enpp6, Epb41l2, Ephb1, Epor,
Eps8, Erbb4, Erbin, Erg28, Ermn, Erp29, Etnppl, Etv5, Eva1a, Evi2a, Fa2h, Fabp5, Fads6, Faim2, Fam107a, Fam117a, Fam131a, Fam131b, Fam163b, Fam168b, Fam216b, Fam220a, Fam78b, Fem1c, Fez2,
Flnc, Flrt3, Foxk1, Foxk2, Foxp4, Foxq1, Gab1, Gabra3, Gal3st1, Gal3st3, Galnt15, Gas1, Gas7, Gask1a, Gatm, Gdpd2, Gfap, Gfod1, Gfra1, Gja1, Gjb1, Glg1, Glud1, Gnao1, Gnaq,
Gng11, Gpc6, Gpr139, Gpr17, Gpr26, Gpr34, Gpr37, Gpr83, Gprasp2, Gprc5b, Gprin3, Gramd1b, Grb2, Gria3, Grm1, Grm5, Gstp1, Hadhb, Hapln1, Hapln2, Hapln4, Hcls1, Hes3, Hexa, Hexb,
Hmcn1, Homer2, Hs3st2, Hs3st4, Hspa12a, Hspa14, Htr1b, Hvcn1, Id2, Ier3, Ifit3, Ifngr2, Igfbp3, Igfbp6, Igsf11, Il20rb, Il33, Impa1, Inpp1, Inpp4a, Inpp4b, Inpp5d, Insc, Ipcef1, Ipo5,
Irs1, Isoc1, Itgam, Itgb2l, Itgb4, Itm2b, Itm2c, Itpkb, Jam3, Jaml, Kalrn, Kcna6, Kcnc2, Kcnc3, Kcnj9, Kcnk13, Kcnq3, Kcns3, Kdr, Kif17, Kif3c, Kif5a, Kif5c, Klk6, Ksr2,
Lag3, Lancl1, Laptm5, Large1, Larp1, Lats2, Lcp1, Ldha, Lgals9, Lhfpl2, Lhfpl3, Lhpp, Lhx1, Limk1, Litaf, Lix1, Lmo4, Lmo7, Lpar1, Lpcat4, Lpgat1, Lpl, Lrch1, Lrp8, Lrrk2,
Lrrn1, Lrrn2, Lxn, Lzts1, Macroh2a1, Mag, Mal, Mamdc2, Man2a2, Man2b1, Map2k1, Map3k20, Mapre2, Marchf1, Marchf8, Matn4, Mbp, Mcc, Mcf2, Mdfi, Meis2, Mfap2, Mfhas1, Mfsd12, Miat,
Mlc1, Mmd2, Mmp17, Mobp, Mog, Mpdz, Mpped1, Mprip, Mpv17l2, Mtfr1l, Mturn, Mtus2, Mxra7, Mybpc1, Myh10, Myl9, Myrf, Narf, Nckap1l, Nde1, Ndrg1, Ndst4, Nedd8, Nfam1, Ngef,
Nkain1, Nkain2, Nlgn2, Nnat, Nomo1, Npas3, Npc1, Npsr1, Nptx1, Nptxr, Npy, Nrbp2, Nrsn1, Ntng2, Ntrk2, Numb, Nup93, Nwd2, Oaz1, Olfm4, Olig1, Olig2, Oprl1, Orai2, P2ry13,
P4ha2, Pacs2, Padi2, Pak1, Papss2, Paqr6, Parp1, Parvg, Paxbp1, Pcdh10, Pcdha10, Pcdhac1, Pcdhac2, Pcdhga5, Pcdhgc3, Pcsk1, Pde1b, Pde7b, Pde8a, Pdgfd, Pdlim2, Pex5l, Pfpl, Pgbd5, Pgm5,
Phgdh, Phkg1, Phtf2, Phyhd1, Pigs, Pik3r1, Pip4k2a, Pip4k2c, Pitpnm1, Pitpnm3, Pkp2, Pla2g7, Plaat3, Plcl1, Pld4, Plek, Plekhb1, Plekhg5, Plekhh1, Plekho1, Plin3, Pllp, Plp1, Plxnb3, Pm20d1,
Pmepa1, Pnma2, Pogk, Ppip5k2, Ppp3ca, Ppt2, Pptc7, Prdx6, Prkab2, Prkcz, Prr18, Prr5l, Psat1, Psd, Ptch1, Ptch2, Pter, Ptgr2, Ptk2b, Ptprc, Ptprm, Pxn, Qdpr, Rab11fip4, Rab31,
Rab3d, Ramp1, Rarres1, Rasal3, Rasd2, Rasgef1b, Rasgrf2, Rasgrp1, Rasgrp2, Rasgrp3, Rasl11b, Rassf4, Rbfox1, Rbm19, Reep2, Rflnb, Rftn1, Rgl3, Rgs20, Rgs4, Rgs6, Rhod, Rhog, Rida, Rims4,
Rlbp1, Rnd2, Rnf145, Rnf182, Rnf41, Rnf8, Robo2, Rora, Rorc, Rps6, Rps6kc1, Rragd, Rreb1, Rspo3, Rtel1, Rtn1, Ryr1, S100a1, Sall1, Samd8, Sash1, Scn2b, Sdc1, Sdc2, Sdk1,
Sec14l5, Sec61a1, Selenbp1, Selenop, Selenos, Selplg, Sema3a, Septin11, Septin3, Serpine2, Sestd1, Sez6l, Sfxn5, Sh3gl2, Sh3gl3, Sh3glb2, Sh3tc2, Shank1, Shisal1, Shtn1, Skor2, Slain1, Slc17a6, Slc1a2, Slc1a3,
Slc25a13, Slc25a18, Slc25a23, Slc26a2, Slc2a4, Slc31a2, Slc35c1, Slc38a1, Slc38a3, Slc39a10, Slc39a12, Slc66a2, Slc6a11, Slc6a17, Slc6a5, Slc7a2, Slco2b1, Slit1, Sln, Smco3, Sned1, Snrpn, Sorl1, Sowahb, Sox10,
Spag5, Sparcl1, Spire1, Spns2, Spp1, Sptan1, Sptssb, Srebf1, Srgap1, Srl, Stap2, Stil, Stk32c, Strn3, Stx1a, Stxbp6, Suclg2, Sulf2, Susd4, Sv2c, Sybu, Syndig1, Syt2, Syt7, Sytl2,
Tacc1, Tdo2, Tead1, Tecr, Tex261, Tfg, Thbs2, Thy1, Tinf2, Tle4, Tlnrd1, Tlr3, Tm6sf1, Tmbim1, Tmcc3, Tmeff1, Tmem109, Tmem117, Tmem123, Tmem125, Tmem132b, Tmem164, Tmem179, Tmem184b, Tmem229a,
Tmem278, Tmem59l, Tmem63a, Tmem64, Tmem70, Tmie, Tmsb4x, Tnfaip6, Tnfrsf1b, Tnpo2, Tollip, Tprkb, Trafd1, Trappc5, Trem2, Trim36, Trim9, Trio, Triobp, Trpm2, Trps1, Tsnax, Tspan13, Tspan14, Tspan17,
Tspoap1, Ttll3, Tuba4a, Twsg1, Tyrobp, Ubash3b, Ube2g2, Uchl1, Unc93b1, Usp21, Usp3, Vasp, Vps26b, Vtn, Vwa8, Vxn, Wasl, Whr1, Wipf1, Wiz, Wnt16, Wnt3, Wsb2, Xk, Zbtb46,
Zcchc12, Zcchc24, Zdhhc22, Zdhhc5, Zmat3, Zmat4, Znrf1, Zswim5, Zswim6, Zwint

Gene set: Genes Changed In Cerebellum Of 18 Week Old Atxn 1 154Q/2Q Mice Treated With ASO Vs Vehicle GSE114674
Study: GSE114674
